# IRAK4 knockdown 96h HT29

Organism: Homo sapiens
Source: Enrichr library L1000 Kinase and GPCR Perturbations
Set type: genes differentially expressed after knockdown, knockout, mutation or overexpression of the named gene
Resource: https://clue.io/

Up-regulated or higher (300):
ABCA4, ABCF2, ABCG5, ACAP1, ACSBG2, ADCY8, AFDN, AFG2B, AGA, AIRE, AKAP8L, AKR1C4, ANKRD55, ANP32A-IT1, AP5M1, AREL1, ARHGAP26, ARHGAP5, ARR3, ARRB2, ATG4B, ATP5F1B, ATP5MC2, ATPAF2, ATRNL1,
BCL2L13, BIRC7, BRF2, BTBD7, BTN2A3P, BTRC, C12orf43, C16orf95, C1orf50, C1S, CA6, CAMK2A, CBLB, CC2D1A, CCDC102B, CCDC181, CCL2, CCL25, CCR4, CCR8, CD5L, CDK8, CDS1, CHGB, CHPF2,
CHRM3, CITED2, CLEC1A, COL5A3, COLQ, CPSF4, CREB5, CTNNBIP1, CUTC, CYP2A13, CYTH4, DAAM1, DBR1, DCAF1, DCHS2, DEPDC5, DHX32, DHX38, DNAJB12, DNAJC11, DOK3, DOT1L, DRICH1, DZIP3, EAPP,
EFNB1, EIF1, EIF4EBP2, ELAVL4, EPS15L1, ERBB3, ERC2-IT1, ERCC3, EXOSC2, EXOSC5, EYA3, F2RL3, FABP2, FAM90A1, FARS2, FGF6, FKBP1A, FRMD4A, FRZB, GCK, GGA1, GIT2, GMEB1, GNB1L, GNG3,
GP5, GP6, GPR45, GPR75, GRB10, GRIA1, GRIK1, GRM6, GRPEL1, GSN-AS1, GSTM4, GTF2F1, GTF3C4, GTPBP1, H3C1, H4C8, HCN4, HEATR6, HEXA, HIBCH, HNRNPA0, HNRNPK, HOXA5, HOXB13, HOXD9,
HPS6, HSPA9, HTR5A, HTRA2, ID2B, IFNA17, IFNA4, IFT38, IL5RA, INO80D, KAT8, KCNAB2, KCNJ5, KCNQ3, KIF1A, KLF12, KLHL1, KLHL35, KPNA6, KRT32, LMBR1L, LOC100131510, LRFN3, LRRTM2, LSM14A,
LYRM4, LZTS1, MAB21L2, MAFG, MAGEC1, MBD2, MCF2L, METTL17, MGRN1, MICAL1, MIEF1, MINDY2, MNX1, MOAP1, MOGS, MRM3, MRPL46, MRPS11, MTHFSD, MTMR1, MTMR8, MTNAP1, MYL7, MYOM2, NELL2,
NLE1, NMT1, NOL12, NOP14, NOS2, NPAS3, NSMCE4A, NSUN7, NUFIP1, NUP160, NUP188, NUP205, OLFM1, ONECUT1, OR51E2, OR52A1, OSBPL1A, OXT, PCDHA5, PCNX2, PDCD6, PHTF1, PKNOX2, PLCB2, POLDIP2,
POLRMT, PON1, PPFIA4, PPP6R1, PPY, PRB3, PREB, PRMT3, PRORP, PRUNE2, PTMS, PTPN2, PTPRN, R3HDM1, RAB4B, RALGAPA1, RARRES2, RBBP9, RBL1, RBM19, RBM48, REG1CP, RHO, RIMS3, RPL13P5,
RPL17, RPL28, RPL30, RPS28, RPS8, RRM2, SARDH, SCGN, SCLY, SCNN1B, SDHD, SEC14L5, SEMA6D, SH3BP2, SH3TC2, SLC25A11, SLC66A2, SLC67A2, SMARCA4, SMC3, SMURF1, SNAP25, SNRPD2, SNW1, SOX2,
SP110, SPACA9, SPATA2, SPECC1L, SPON1, SRF, STRN, STRN3, STUM, STX17, SYNJ2BP, SYP, TAAR3P, TAF5, TAS2R13, TBCC, TGFBRAP1, THTPA, THUMPD1, TMEM151B, TNFSF12, TPRKB, TRABD, TRAF3IP3, TRAP1,
TRAPPC9, TRHR, TRIM8, TRPC7, TRPM6, TRPV6, TSHB, TTC1, UBE2D4, UBE2N, UCK2, UGT8, UTY, VCPIP1, WDCP, WDR18, WDR3, ZC3H7B, ZFR2, ZFY, ZNF10, ZNF136, ZNF282, ZNF334, ZNF589

Down-regulated or lower (300):
ABCA12, ABI3BP, ACTR10, ADAM30, ADRB1, AGBL5, AGO4, ALG6, ALPG, ALX4, AMBN, AMH, ANAPC13, AP1S2, APC2, AR, ARAF, ARFRP1, ARHGAP1, ARSA, ART4, ATAD3A, ATP6V1C1, ATP6V1D, ATXN8OS,
AVL9, BAK1, BTG4, BUD31, C13ORF41, C2CD5, CADM4, CCDC33, CCDC70, CCDC87, CCDC93, CCL13, CCR2, CCR5, CD8B, CDC25B, CDH8, CDK16, CEACAM3, CEP250, CGGBP1, CGRRF1, CHERP, CHRNB4, CLCN1,
CLDN14, CLEC4M, COPB2, COQ6, COX6C, CPNE1, CRYGC, CSK, CTAGE11P, CTCF, CYB5R3, CYLC2, DAO, DCUN1D4, DHRS12, DKFZP434A062, DNAH17, DPY19L1P1, DPYSL4, DRD2, E2F3, EDC4, EHMT2, EIF5, ERP44,
FAHD2A, FAM120C, FAM153A, FAM3A, FAM66D, FBXL15, FBXO5, FKBP10, FLJ11710, FNBP1, FNDC8, FOXL1, FRS2, FSCN1, FUT9, GBX1, GLP1R, GLRA1, GNRH1, GPC5, GPR135, GPR35, GPR37L1, GRIN1, GSPT1,
GSTCD, GVINP1, GYPE, H1-3, H4C7, HAPLN2, HCG9, HCN2, HKDC1, HLA-DRB1, HMGCL, HMX1, HOXD3, HR, HROB, HS3ST3B1, HSD17B1, HUS1, ICMT, IGFBP3, IGH, IGHG1, INE1, INPP5J, IRGC,
ITCH, ITGB5, ITM2B, ITPKB, ITPKC, JPH2, KCNA10, KCNIP1, KCNQ1, KCNQ1DN, KDELR1, KIAA0232, KIAA1661, KLHL12, KRCC1, KRT83, KRTAP5-9, L1TD1, LCAT, LGALS4, LHX1, LINC03124, LOC100131825, LOC145678, LOC389906,
LRP3, LRRC41, LYZ, MACROD1, MAG, MAK, MAN2A2, MAPK13, MCF2L-AS1, MED21, MGC4859, MLH3, MNAT1, MRPS14, MTHFR, MUC7, MVD, MYH14, MYO7B, NCR3, NDUFS1, NECAB3, NECTIN2, NFKB2, NKX2-5,
NPDC1, NPFF, NPHP1, NR2F6, NRAS, NRDE2, NUP62CL, OAZ3, OGFR, OSGIN2, P3H3, PCMT1, PDE1B, PDGFB, PEX10, PEX14, PGM1, PGPEP1, PHLDB1, PI4K2A, PIK3R2, PIN1P1, PKD1, PNLIPRP2, POU3F3,
PPCDC, PRDM14, PRSS1, PSAP, PSKH1, PSMA2, PSORS1C1, PTDSS2, PTGIS, PVT1, RANBP3, RASAL2, RASSF7, RCAN1, RFXAP, RHOT2, RIMS1, RLBP1, RNF19A, RPL39, RPS6, RPS6KC1, RSPH14, RWDD1, SAMD14,
SBF1, SCCPDH, SEC14L4, SEC22A, SERINC1, SERPINB5, SGF29, SLC12A6, SLC18A3, SLC1A2, SLC22A7, SLC25A42, SLC2A4, SLC2A6, SLC30A3, SLC35D2, SLC6A2, SLIRP, SMIM7, SNX6, SPAG5, SPATA31C2, SPCS3, SPN, SPRR3,
SRRT, SSX5, STIM1, SYNGR3, SYT5, TCL6, TESK1, TIAL1, TIMM44, TLR6, TMED5, TOLLIP, TRAPPC8, TRIM48, TRMT61A, TRO, TRPC4, TSSK1B, TTLL3, TTPA, TUBAL3, UBE2A, UBL4A, UPK3A, UQCC1,
USP12, USP15, USP47, UTF1, VPS28, WFDC8, WNT1, XCR1, XIAP, YAF2, ZCCHC14, ZDHHC3, ZFTA, ZNF117, ZNF154, ZNF174, ZNF189, ZNF200, ZNF205-AS1, ZNF221, ZNF225, ZNF24, ZNF443, ZNF518A, ZNF711
